# Dams Asthma Exhibit Risk GSE94525 1

Organism: Mus musculus
Source: Enrichr library RNAseq Automatic GEO Signatures Mouse
Set type: genes differentially expressed between conditions of a GEO RNA-seq study

Up-regulated or higher (250):
Abca2, AC152063.15, Adam22, Adam23, Adamts18, Adarb2, Adcy8, Adgrb3, Afdn, AI593442, Ajap1, Aldh5a1, Alk, Ank3, Ankrd34a, Ano3, Ap3b2, Hap1, Ar, Arhgap21, Arhgap44, Arhgef25, Armh4, Aspa, Astn2,
Asxl3, Atp2b2, Atp2b3, B3gat1, Begain, Brsk1, Btbd10, Btbd8, Cacna1a, Cacna1b, Caln1, Camta1, Carmil3, Cbarp, Ccdc136, Ccdc190, Ccdc39, Ccdc9b, Ccl27a, Ccp110, Ccsap, Cdc42bpa, Cdh15, Cdkl2, Cdon,
Cerkl, Cers4, Chd5, Chga, Chl1, Clca3a2, Clstn1, Clstn2, Cnksr2, Cracdl, D430041D05Rik, Dab1, Cit, Disp2, Dixdc1, Dmxl2, Dnah11, Dot1l, Dpysl4, Dscam, Dync2i1, Dzank1, Eml5, Entrep2, Epb41l3,
Epha3, Epha4, Epha7, Ephb1, Evc2, Exph5, Fam171b, Fancm, Fat1, Fnbp1, Fndc5, Fuom, Gabra5, Gabrb2, Gabrb3, Gabrg2, Galnt16, Gap43, Gapdh-ps16, Gm10097, Gm21969, Gm21970, Gm28906, Gm9892, Gmcl1,
Golm2, Gpr26, Gprc5c, Gramd1b, Gria2, Gria4, Grik2, Grin1, Grin2a, Grin2b, Grm1, Grm4, Gucy1b1, H2ac13, Habp4, Hdac11, HIST1H2AP, Hivep2, Hook1, Hr, Hspa12a, Hspe1, Ina, Inhbb, Inpp5b,
Itga7, Jakmip3, Kcna1, Kif21a, Kif3a, Lgi3, Lnx1, Lonrf2, Lrp11, Lrrc49, Lrrc7, Lrrn1, Magi2, Mamld1, Map1b, Map7d2, Mapt, Mark1, Mdga2, Mtcl3, Ndrg3, Necab1, Negr1, Nell2, Nlgn1,
Nob1, Nptx1, Nptxr, Nrg2, Nrxn3, Nwd2, Odf2, Opcml, Otud7a, Oxr1, Pacsin1, Patj, Pcdhb16, Pcp4, Pcsk5, Pde10a, Peg3, Phldb1, Plekha5, Plppr5, Plxna1, Pnma8a, Ppfia2, Ppfia4, Prkcg,
Ptprd, Ptprg, Ptprn2, Rap1gap, Rasgrf1, Rgs6, Rims2, Rnf112, Rnf8, Rtf1, Rtl8b, Rufy2, Ryr2, Scn1a, Scn8a, Scrn1, Sema4f, Sema5a, Septin6, Serpini1, Sestd1, Sez6, Sez6l2, Shf, Sidt1,
Slc1a1, Slc22a15, Slc22a4, Slc24a2, Slc2a13, Slit3, Smarce1-ps1, Sned1, Snhg11, Snrpn, Spag1, Sphkap, Spock1, Sptan1, St8sia5, Stxbp1, Sult4a1, Sv2a, Sv2b, Svep1, Syne1, Syp, Syt14, Syt6, Tcaf1,
Thtpa, Tle2, Trank1, Trhde, Tro, Tshz3, Ttbk1, Tyro3, Unc13c, Unc80, Uncx, Upp2, Usp49, Vgf, Vmn2r29, Wnk3, Zdbf2, Zdhhc2, Zfp114, Zfp248, Zfp521, Zgpat, Zic1, Zmat4, Zranb2

Down-regulated or lower (250):
Cmah, Poc1b, Gm11653, Kcnj13, Zeb2, Elp4, Metrn, Mertk, Ccdc60, Syngr2, Zfp992, Thada, Shmt1, Rps7, Rundc1, Smtnl2, Cs, Hdgfl3, Pgap2, Gemin4, Gramd4, Ripk1, Rbm47, Ifi27l2a, Slc18a2,
Cimip5, Cpt2, Prr5l, Sos1, Rnpepl1, Arhgap42, Hmgxb3, Gm18422, Axl, Per2, Otud5, Cyp27a1, Insyn2b, Trpm2, Lilrb4a, Vezf1, C5ar1, Stau1, Dennd4a, Golph3, Itpr2, Dock10, Ophn1, Gpr160, Wars2,
1700018M17Rik, Plod3, Picalm, Depp1, 9430025C20Rik, Ovol1, Apol7b, Gvin3, Fndc3a, Cdan1, Oxsr1, Klhl25, Fignl2, Rida, Itga4, Kbtbd2, Mettl5, Dynlt1-ps1, Crybb1, Ttpal, Gm13378, Lig3, Syk, Bbs9, Ampd3,
Mbnl1, Zfp36l2, Nt5dc1, Cep68, Armc7, Mef2a, Maml3, Umps, Ak7, Alb, Treml1, Dstn, Zdhhc5, Ube2e1, Etv6, Gm3239, Rev1, Flii, Gsdmcl2, Tlr7, Alkbh4, Man1a, Ptrh2, Cd84, Abhd17c,
Fmn1, Clcf1, Ptpn9, Gm15501, Zfp873, Rangrf, Zfp110, Atg16l2, Kif9, Sgms2, Aste1, Fchsd2, Tmem230, She, Sntb1, Hacd2, Mafg, Nfkb1, F13a1, Ankrd44, Coq10b, Rin3, Rbm43, Gm16077, Csmd3,
Rer1, Mims1, Naalad2, Pgam1-ps2, Pear1, Znrf2, Tmem39a, Rtl8a, Smchd1, Pomp, Dnai7, Rbm48, GM20671, Phxr4, Dab2, Clptm1, Rhobtb1, Csad, Marchf1, Ager, Tmem248, Ptprc, AI607873, Lpcat1, Gm6710,
Dclre1c, Rbpj, Atp10d, Gm17709, Gm13316, Smo, Pprc1, Xylb, Nr3c1, Fbxo28, Pik3cd, Rnf135, Ap3b1, Trib1, Rpl19-ps11, Ppp1r15b, S1pr4, Dynlt3, Pygb, Rbm19, H2-Q7, Spg11, Trip6, Stat6, Diaph2,
Cxcr2, Tgfbi, Gapdhrt, Alox5ap, Cers2, Lmbr1l, Naip5, Mboat1, Arhgap22, Rgcc, Dnah17, Qpctl, Gas2l3, Rbbp7, Birc3, Frmd4a, Irf2bpl, Dusp18, 1810030O07Rik, Slc25a24, Erap1, Rab1b, Cnga3, Nkiras2, Plcl1,
Nlrp3, Znf41-ps, Col27a1, Tfe3, Bach2, Il15, Tgm2, Abca9, Tbc1d31, Ptrhd1, Slc24a1, Comt, Tle4, Rnf13, Ago3, Pld1, Tex51, Dad1, Peli1, Esco1, Aco2, Gm17907, Zfp706, Tmem198b, Ccdc8,
Fgf2, Lpin2, Capns2, Ifih1, Tyr, Gm12439, Rap1gds1, Papln, Fiz1, Sgo2a, Zfp781a, Tuba1c, Hs6st1, Apol8, Pdlim5, Gm13369, Dapp1, Cyb561, Stab2, Tmem209, Pam16l, Zfa-ps, Fam8a1, Ireb2, Rnf19b

Study: GSE94525
